Organism: Homo sapiens
Source: Harmonizome dataset NIBR DRUG-seq U2OS MoA Box Gene Expression Profiles
Set type: drug perturbation
Association: gene-drug perturbation associations by differential expression of gene following drug perturbation
Measurement: gene expression by RNA-seq

Increased expression (18):
- RPL18A (ribosomal protein L18a)
- RPS16 (ribosomal protein S16)
- MYL2 (myosin light chain 2)
- GNG5 (G protein subunit gamma 5)
- SPCS1 (signal peptidase complex subunit 1)
- UQCR10 (ubiquinol-cytochrome c reductase, complex III subunit X)
- HSD17B10 (hydroxysteroid 17-beta dehydrogenase 10)
- KRT17 (keratin 17)
- HNRNPH3 (heterogeneous nuclear ribonucleoprotein H3)
- TUBB (tubulin beta class I)
- HUWE1 (HECT, UBA and WWE domain containing E3 ubiquitin protein ligase 1)
- GPC1 (glypican 1)
- ZNF90 (zinc finger protein 90)
- TLCD1 (TLC domain containing 1)
- SRMS (src-related kinase lacking C-terminal regulatory tyrosine and N-terminal myristylation sites)
- CENPU (centromere protein U)
- RPS18 (ribosomal protein S18)
- MAGED1 (MAGE family member D1)

Decreased expression (58):
- STMN1 (stathmin 1)
- EP400 (E1A binding protein p400)
- GABARAPL2 (GABA type A receptor associated protein like 2)
- NREP (neuronal regeneration related protein)
- G3BP1 (G3BP stress granule assembly factor 1)
- HNRNPAB (heterogeneous nuclear ribonucleoprotein A/B)
- FAM222B (family with sequence similarity 222 member B)
- CTPS1 (CTP synthase 1)
- NAA50 (N-alpha-acetyltransferase 50, NatE catalytic subunit)
- CALM2 (calmodulin 2)
- TMEM167A (transmembrane protein 167A)
- IDH1 (isocitrate dehydrogenase (NADP(+)) 1)
- LTBP3 (latent transforming growth factor beta binding protein 3)
- NENF (neudesin neurotrophic factor)
- C1orf122 (chromosome 1 open reading frame 122)
- RPS20 (ribosomal protein S20)
- CCDC47 (coiled-coil domain containing 47)
- CLPTM1L (CLPTM1 like)
- TINF2 (TERF1 interacting nuclear factor 2)
- RAB26 (RAB26, member RAS oncogene family)
- MTCH1 (mitochondrial carrier 1)
- CCNA2 (cyclin A2)
- SRSF9 (serine and arginine rich splicing factor 9)
- ACTG1 (actin gamma 1)
- EIF2S1 (eukaryotic translation initiation factor 2 subunit alpha)
- DDX1 (DEAD-box helicase 1)
- RPL12 (ribosomal protein L12)
- RNF7 (ring finger protein 7)
- TRIP12 (thyroid hormone receptor interactor 12)
- DCBLD2 (discoidin, CUB and LCCL domain containing 2)
- GPBP1L1 (GC-rich promoter binding protein 1 like 1)
- CYTH3 (cytohesin 3)
- GTSF1 (gametocyte specific factor 1)
- CAP1 (cyclase associated actin cytoskeleton regulatory protein 1)
- GPAT4 (glycerol-3-phosphate acyltransferase 4)
- CLTC (clathrin heavy chain)
- SS18L1 (SS18L1 subunit of BAF chromatin remodeling complex)
- ZNF326 (zinc finger protein 326)
- TGFBRAP1 (transforming growth factor beta receptor associated protein 1)
- NUP85 (nucleoporin 85)
- RPS17 (ribosomal protein S17)
- SUCLG1 (succinate-CoA ligase GDP/ADP-forming subunit alpha)
- TMEM268 (transmembrane protein 268)
- CTNNAL1 (catenin alpha like 1)
- SACK1D (scaffolding CK1 anchoring protein D)
- NCBP2AS2 (NCBP2 antisense 2 (head to head))
- TRMT10C (tRNA methyltransferase 10C, mitochondrial RNase P subunit)
- VIM (vimentin)
- TM7SF3 (transmembrane 7 superfamily member 3)
- ZBTB42 (zinc finger and BTB domain containing 42)
- AGGF1 (angiogenic factor with G-patch and FHA domains 1)
- FKBP3 (FKBP prolyl isomerase 3)
- PRKCI (protein kinase C iota)
- DYNLL1 (dynein light chain LC8-type 1)
- TELO2 (telomere maintenance 2)
- NUDCD2 (NudC domain containing 2)
- BCCIP (BRCA2 and CDKN1A interacting protein)
- RPL30 (ribosomal protein L30)

Set: AD-31-GO06_1uM
Dose=1uM, 7-chloro-3-[3-(dimethylamino)propyl]-2-sulfanylidene-1H-quinazolin-4-one (Novartis, 57331603)
Link: https://pubchem.ncbi.nlm.nih.gov/compound/57331603
